TCF21 SIRNA HCASMC HUMAN GSE44461 RNASEQ UP
Homo sapiens, ChEA3 benchmark signatures

Content: genes that go up after a single transcription factor is knocked out, knocked down or overexpressed (GEO study)

Genes (94):
DKK3, MBNL2, SLC22A5, THBS1, NPRL3, SERPINE1, RPS6KA6, ABI3BP, FST, OGA, RPL13AP5, OGT, INHBA, COL12A1, PLS3, ALCAM, BNIP3, RCAN1, PTGS1, NIBAN1, RPLP1, SPARC, CNN3, IGFBP3, RIMBP3C,
IL6, LDHA, PCSK5, TIMP3, CALR, P4HA1, HIF1A, TMSB4XP6, RPL7A, CA12, PTGIS, RPL39, EFEMP1, COL6A1, PGK1, RPL27A, LGALS1, MARCKS, HTRA1, GREM1, FADS2, HSP90B1, FGF23, CAV1, TGFBI,
SFRP4, CEMIP, MYH10, ERO1A, COL1A2, ASPH, CD47, STC1, THBS2, FOXP1, GJA1, PLCG2, COL5A1, VMP1, NEK7, TM4SF1, FN1, FBN1, MYLK, MORF4L1, PLOD1, SPOCK1, P4HB, PLOD2, CAVIN1,
COL6A3, PGAM4, TSC22D1, CTHRC1, PSAT1, TFPI2, ASAH2B, CCL2, GAPDH, VIM, P4HA2, COL5A2, C1R, SULF1, GPC6, FGF7, AHNAK, PDIA4, PTGS2
